# GSE67266 7 V 1 ETOPOSIDE MOUSE

Organism: Mus musculus
Source: Enrichr library RummaGEO DrugPerturbations 2025
Set type: genes differentially expressed after treatment with a drug or compound
Resource: https://rummageo.com/

Up-regulated or higher (34):
Scpep1 Col15a1 Nnt Lhx8 Gpnmb Frem1 Mfap2 Meox1 Mgp Lbh Prnp Dlk1 Bmp3 Ctse Colec12 Clstn2 Steap3 Fabp3 Ociad2 Col6a6 Prrg3 Mab21l2 Pax3 Ptn Chi3l1
Wdfy1 Btg2 Cd36 Timp2 Impact Grem1 Itga8 Ide Limch1

Down-regulated or lower (24):
- Mapkapk2 (MAP kinase-activated protein kinase 2)
- Pafah1b2 (platelet-activating factor acetylhydrolase, isoform 1b, subunit 2)
- Magel2 (MAGE family member L2)
- Abhd14b (abhydrolase domain containing 14b)
- Arsj (arylsulfatase J)
- Ibsp (integrin binding sialoprotein)
- Inhbc (inhibin beta-C)
- Rpl29 (ribosomal protein L29)
- Gfpt2 (glutamine fructose-6-phosphate transaminase 2)
- Ucn2 (urocortin 2)
- Tfpi (tissue factor pathway inhibitor)
- Itih2 (inter-alpha trypsin inhibitor, heavy chain 2)
- Ackr1 (atypical chemokine receptor 1)
- Pkhd1l1 (polycystic kidney and hepatic disease 1-like 1)
- Mlh1 (mutL homolog 1)
- Gper1 (G protein-coupled estrogen receptor 1)
- Pcdhac1 (protocadherin alpha subfamily C, 1)
- Hapln1 (hyaluronan and proteoglycan link protein 1)
- C1qtnf2 (C1q and tumor necrosis factor related protein 2)
- Trim55 (tripartite motif-containing 55)
- Sec16b (SEC16 homolog B, endoplasmic reticulum export factor)
- Fam216b (family with sequence similarity 216, member B)
- Efcab5 (EF-hand calcium binding domain 5)
- Enpp2 (ectonucleotide pyrophosphatase/phosphodiesterase 2)

Study: GSE67266
